Organism: Homo sapiens
Source: Harmonizome dataset Tahoe Therapeutics Tahoe 100M Perturbation Atlas
Set type: drug perturbation
Association: gene-drug perturbation associations by differential expression of gene following drug perturbation
Measurement: gene expression by RNA-seq

Increased expression (100):
GAPDH, LOC112694756, HSPA5, EEF2, HSP90AB1, ERRFI1, ERO1A, HSP90B1, TMSB4X, AHNAK, GPRC5A, TXNRD1, SLC38A2, RPL3, POTEF, PGK1, DYNC1H1, HSP90AA1, RAI1, MYH9, HSPA9, PABPC1, SPAG9, LDHA, CANX,
NPM1, CENPF, EZR, TM4SF1, HOOK2, APP, UBC, MKI67, MACF1, ARRDC3, YWHAG, TOP2A, PRKDC, YWHAQ, KMT2E, TRIP12, RTN4, PKM, ITGB1, HSPA8, KDM3A, HDLBP, CSDE1, ENO1, SET,
NUP58, PRRC2C, EREG, HNRNPA2B1, ADAM17, MATR3, TPI1, NAMPT, OGA, WDR45B, UBR4, CKAP5, POLR2A, EIF4H, TOP1, VIM, FLNB, EEF1A1, AP2B1, XPO1, PPP2R2A, HSPD1, EIF4A1, HNRNPU, YWHAE,
PLK2, YWHAZ, UAP1, GPAT3, DNAJC5, KLF6, SYNCRIP, PLEC, FXR1, GARS1, ANLN, EMP1, ADAM9, GOLGA4, IGF2BP3, SEPTIN7, PHLDB2, KTN1, EIF3A, ADAR, SRRM2, ILF3, YBX1, TMEM123, WAC

Decreased expression (100):
TP63, IMMP2L, PSD3, CADM2, SEMA3A, ZDHHC14, GBE1, MT2A, TNS3, DST, NFAT5, EHBP1, TMSB10, TSC22D1, CSMD3, DPYD, CFAP299, PDE10A, EPHA4, EFNA5, RPS19, IL1RAPL1, SP100, RPL37A, PRELID2,
EXOC4, HDAC9, RASSF8, SEMA3C, DDX60L, HLA-B, RPS8, NPAS2, RIGI, RAD51B, FTL, RPL36, RPL31, PLSCR1, DLG1, LPP, KCNMA1, PARP14, RPLP2, AGAP1, EGFR, CD44, INTS6, IFIH1, MBD5,
RPS29, DPH6, KDM4C, ZSWIM6, WDR27, RPL26, ZC3HAV1, RPS12, PTMA, RNF213, BICD1, RPS3, MYCBP2, ZBTB20, SMYD3, RPL35A, AEBP2, NEK10, HERC4, SLCO1B3-SLCO1B7, DENND1A, DNAH14, DNER, OGDH, RPS23,
GNGT1, SUPT3H, WARS1, SDK1, TPRG1, RUNX1, PMP22, CMIP, MYO9A, SRGAP1, PRG2, CUX1, TANC2, RPL28, PATJ, ENO2, VEGFC, SLCO1B3, ANKIB1, IFIT2, SLC39A10, SDCCAG8, INPP4B, SPIDR, TGM2

Set: Decitabine_MIA PaCa-2
Decitabine perturbation in MIA PaCa-2 cell line (Tahoe Therapeutics)
